# K562 TACEDINALINE 100NM 24H

Organism: Homo sapiens
Source: Enrichr library Sciplex Drug Perturbation Signatures 2025
Set type: genes differentially expressed after treatment with a drug or compound
Resource: https://jaspar.elixir.no/

Up-regulated or higher (499):
OXCT1, EARS2, FAM91A1, MAGI3, RPL29, RPLP0, TUBB, ABCC1, RAB11FIP3, ALDH1A2, RALA, TAF1, TMEM41A, WAPL, PEAK1, ACSS2, EEF2, FDFT1, HBE1, ARPC2, RPL37, NONO, LAPTM5, MAP4K3, ACBD6,
NOC2L, KNTC1, TIMM44, DSCAM, VPS41, SSB, SERPINB1, SMIM44, RAB27A, POLR3B, NCOA7, WWOX, HEXA, SASH1, TGFBR1, PUS7, ARMC1, SLC39A6, GAB2, FOXJ3, CC2D1A, SLC2A1, ZNF500, CEP83, RELCH,
NFATC2, NMU, PPM1F, ERC1, AHNAK, SND1, GOLGA4, NUDT3, STAM, CCNT2, CPED1, LYN, URB2, MBNL1, ELOVL6, POLR3G, NIPBL, UBE2G2, AKNA, RNF149, SIRT1, MEF2A, PCDHB16, PRIM2, ZFP64,
SEC11A, CAPN1, FAM178B, RPF2, OFD1, LRPPRC, UBE3C, MCM3, YJU2B, GAPVD1, CUL4A, RANBP3, HNRNPA1, ACER3, CASS4, ACACA, PCSK6, HBG1, PPP6C, ZNF451, TMEM44, KIAA1958, ATG13, TBL1X, LIN28B,
GSE1, LMAN1, TRAP1, ADAMTS14, XPO1, ZNF623, TIMP1, PYCR1, FXYD5, RPS4X, CREG1, FAM78A, PHGDH, HNRNPU, POLR1A, EXOC6, GLO1, FBXL20, ARHGAP24, RNF24, OS9, ANP32B, ABCA3, SIK2, SAE1,
GAPDH, KIF1B, P3H1, PTPRB, LARP1, RPL3, SRMS, RPRD2, RPL23, EXOC5, RAD51B, SMARCC2, PSMD2, SAMD4B, ABHD18, EPB41, RPS18, NAV1, HIVEP2, TRIP12, EHBP1L1, KLHL23, PKP4, NUP214, SLC35E1,
POTEF, ISG20L2, HMGCS1, EVI5, YARS1, USP6NL, SNRPA1, FBXO11, CYP20A1, HADHB, SORT1, ZNF397, UBR2, WWP2, RIPOR3, KMT2C, SUB1, PRKDC, UTRN, RPL32, SIK3, CHSY1, AHCYL2, SMARCAD1, ZC3H6,
KLHL13, CSTPP1, ACTR3C, ACOT8, MBOAT2, RPS28, UBE2H, RESF1, HCFC1, KDM6A, PICALM, GSTP1, DCTN2, STARD3, LASP1, CREB5, PHF20, TMED5, NCAPD3, BAZ2A, BRD4, PDS5A, MRPL13, URB1, MTHFD2,
FAM241A, NIPSNAP1, DYNLT1, TRIB3, NUP62, XPO5, GOT2, RPL11, BABAM2, DHCR7, SNRPB, ARHGAP15, RERE, KIF15, TRMT11, GCLC, CBFA2T3, FCHSD2, HBZ, RBM26, RYR1, ERCC3, DHX15, SMARCA4, SYBU,
SON, CEBPZ, YWHAQ, NUP58, IBTK, MSH2, PDCD11, FANCA, NDUFAF6, CHCHD2, TTK, POLR2L, CTPS2, TFRC, DDX51, SLC25A37, PKN1, RACK1, PTRH2, SINHCAF, TOX4, ELP2, UBE2E2, SNX9, TRIP11,
ZC3H7B, AKAP9, OSBPL6, BLM, RTN3, SLC25A39, ARHGEF11, URGCP, USP49, SRRM2, DHX9, PIGL, CAPN2, GLG1, PKIB, RUFY2, TMSB10, NOL10, PTPN9, EZH2, APPBP2, SMIM8, ANAPC5, TFDP2, PLAC1,
STT3B, DDOST, GALNT5, EMC2, SEC24A, TALDO1, UBE2D3, NUS1, YY1AP1, ZNF609, PPA1, SENP6, CWC22, HSP90AB1, ANK3, STRN, AFF1, RPL10A, CFDP1, FOXK2, VKORC1L1, RAI14, MECR, USP15, CST3,
ANKRD17, ZC3H14, ZCCHC7, PRDX5, SAMSN1, CLNS1A, ERLIN1, MYH9, GLB1, NSD2, RBSN, KMT2E, EPRS1, SMC4, RPS3, RNF10, ZKSCAN1, ALG8, LRIF1, WDFY3, KDM2B, TLK1, PRPSAP2, YLPM1, USP47,
AHCY, GNL1, MRPL37, RBBP6, TRIT1, CDK11B, PRKN, LTN1, CNTN5, ZNF638, PLEKHA2, KCTD11, SIRAL2, KIF13B, GABPB2, ARHGAP6, RFX1, ZNF148, IMMP2L, GRB10, RCOR3, DNMT1, NENF, KEL, MRPS25,
PTPRA, PAFAH1B2, CA8, TOR1AIP2, PRKCB, HEMGN, STAT3, PRMT2, NPM1, KLHDC4, HBG2, PRKCA, TCERG1, HBA1, PRMT3, IST1, RPL7A, LCORL, BRI3BP, RPL8, MTHFR, RECQL, TMEM165, SPIDR, SLMAP,
ABCC4, SLC19A1, RMND1, FBXW11, SCAP, DIAPH3, SERBP1, RPN2, FAM13A, HUWE1, EXOC6B, ZNF800, RPS8, MCU, RPS9, CCDC57, SACK1A, NAA25, SNRPD2, BSG, FGF13, RPS5, CLYBL, ATP5F1D, MAP3K14,
DMXL2, ATP2A3, SYMPK, MARCHF7, NUP205, RREB1, PHB2, ABCC5, PRPF40B, SKA3, UGCG, MAP2K1, RAB8B, BIRC6, SF3B5, ILF2, EZR, CCND2, MFSD12, FARS2, RPL34, STIM1, MLXIP, TUSC3, ZNF782,
KCNC3, EIF4EBP1, SEPTIN6, RHAG, IPO7, CDK17, TRIM33, HBS1L, ALDH1A1, TASOR2, ARIH1, TNPO1, NBAS, EP300, RNASE1, LDLRAD3, SRPK1, SERPINB6, KRT18, SLC35D4, PPP4R1, SAMD4A, EPS15L1, RUNX1, HMOX2,
ZGRF1, UBR1, TOM1L2, LETMD1, CAMKMT, TARBP1, PTPRJ, AGAP3, RPS29, RSRP1, ZNRF1, WDR44, TMEM230, TTL, HSPG2, RNF145, TMEM131L, RTN4, NBEAL1, TBC1D22B, EIF3B, AARS1, ARAP3, ATP6V0B, ZNF266,
PTPN11, RPL39, STAT5B, ENPP3, COX8A, ATAD5, MAP7D3, SRBD1, UBAP1, MRPS18A, BMP2K, KIF13A, ACOX1, RBM3, SREBF2, PDIA6, LRBA, CMSS1, COMMD2, NOSTRIN, KDELR1, METTL16, GDA, YIF1B

Down-regulated or lower (498):
ABHD3, ABL1, ACO2, ACSL3, ADAMTS3, ADD3, ADGRB3, ADGRV1, AGO3, AIG1, AK1, AMBRA1, ANAPC11, ANK1, ANKFY1, ANKLE2, ANKRD11, ANKRD26, ANKRD28, ANTXR2, AP2S1, AP3B1, ARB2A, ARHGAP11B, ARHGAP12,
ARHGAP18, ARID1A, ARID1B, ARID4B, ARIH2, ARL15, ASF1B, ASPH, ASXL2, ATAD2B, ATF6, ATF7IP, ATF7IP2, ATG5, ATP1B3, ATP5MC2, ATRN, ATXN10, BAZ2B, BCR, BNIP3L, BPTF, BRIP1, BTAF1, BTRC,
CALU, CARS2, CATSPERB, CBFA2T2, CBX5, CCAR1, CCDC137, CCDC138, CCDC66, CCDC91, CCND3, CCNY, CCT2, CD164, CD55, CD58, CDH12, CDK12, CDK6, CDK7, CDKAL1, CELF2, CEMIP2, CENPP, CEP170,
CEP295, CEP85, CFAP161, CFAP20DC, CFH, CHAF1B, CHD9, CIZ1, CKAP5, CLINT1, CLIP2, CLSPN, CMC4, CNOT1, CNOT4, COA7, COG5, CR1L, CRADD, CREBBP, CRKL, CSNK1A1, CSNK2A2, CTSC, CUL3,
CYB561, DCAF6, DCP1A, DDX10, DDX17, DDX39B, DDX52, DEK, DENND4C, DFFA, DGKD, DIAPH1, DIP2B, DLG1, DLG5, DLGAP3, DMXL1, DNA2, DNAJC1, DNAJC11, DNAJC2, DNASE2, DNM1, DNM2, DOCK11,
DPP8, DSTYK, DYNC1H1, ECD, EIF1, EIF2A, EIF3D, EIF4G2, ELAPOR2, ELL, ENOSF1, ENSA, ERBIN, ESYT2, FAF1, FAM120A, FAM13B, FAM168A, FAM222B, FCHO2, FHIT, FLNA, FNDC3A, FOXK1, FRS2,
GALNTL6, GART, GATAD2B, GBE1, GCFC2, GDI2, GDNF, GFOD1, GLCCI1, GLMN, GMPR, GNB1, GOLPH3, GPATCH4, GPATCH8, GPBP1L1, GPC5, GPS2, GRIN2D, GTF2E2, GTF2I, H2AC6, H3-3B, HACD3, HAT1,
HERC4, HNRNPR, HPCAL1, HS2ST1, HSP90AA1, HSPA4, HSPA4L, HSPA9, IDE, IGF2BP2, ILRUN, IMMP1L, INTS2, IQCB1, JAK2, KARS1, KAT2B, KCNMB3, KDM2A, KDM5A, KDM5B, KHDC4, KHSRP, KIF2A, KLHDC10,
KLHL22, KNL1, KPNB1, KRT8, L2HGDH, LARS2, LATS1, LDLR, LIN9, LMBR1, LMBRD1, LMLN, LMNA, LONP2, LRP12, LRRC41, LRRC8B, LRRFIP2, LSM12, LUC7L, LYRM7, MACF1, MAML2, MAN1A2, MAP2K5,
MAP4, MAPK6, MAPKAPK2, MARCHF6, MARK3, MBD5, MCM9, MCPH1, MED15, MEIS2, MFN2, MFSD8, MIB1, MINDY2, MKI67, MKLN1, MPHOSPH9, MRPS31, MTDH, MTPN, MTR, MUSK, MYB, MYO3B, MZF1,
N4BP2, NAP1L1, NAP1L4, NAPG, NCKAP1, NCOA4, NDUFS4, NEK1, NEK7, NETO2, NFAT5, NFE2L2, NFIA, NQO2, NR2C2, NR3C1, NRDC, NSD3, NT5C2, NUFIP2, NUMA1, NUP153, NUP155, NUP98, NUSAP1,
ODF2, OGFOD3, P4HA1, PARD3B, PCED1B, PCMTD1, PCSK7, PFKFB4, PI4KA, PIGU, PIP4K2A, PJA2, PLCL1, POLR2A, PPARGC1B, PPFIA1, PPM1D, PPM1E, PPP1R8, PPP2R5C, PPRC1, PPTC7, PRAME, PRELID2, PRKAA1,
PRKAR1B, PRKCSH, PRNP, PRPF8, PRRC2A, PSMD14, PTBP2, PTBP3, PTGES2, PTH2R, PTK2, PTPRS, PUM2, RAB10, RAB2A, RAB3GAP1, RAB3GAP2, RAB5A, RAB6A, RABGAP1L, RANBP10, RANBP9, RB1, RBL1, RBL2,
RBM14-RBM4, RC3H1, RCOR1, REV3L, RFX7, RICTOR, RLF, RNF216, RNF217, RNFT2, ROCK1, ROCK2, RORA, RPAP2, RPL12, RPL19, RPL28, RPL5, RPLP2, RPRD1A, RPS11, RRP15, RSRC1, S100PBP, SAFB,
SAMD8, SATB2, SCAF4, SCAI, SCAMP2, SCFD2, SCN9A, SCYL2, SDCCAG8, SEC14L1, SEC23A, SEC24D, SEH1L, SEMA3A, SERGEF, SF3A3, SFPQ, SLC16A1, SLC20A2, SLC25A13, SLC25A16, SLC25A23, SLC25A25, SLC33A1, SLC39A11,
SLC6A6, SLC71A2, SLC7A1, SLCO2B1, SMAP2, SMARCC1, SMG1, SMYD3, SNX14, SORBS1, SORCS1, SP100, SPAST, SPATS2L, SRSF11, SRSF4, SSBP2, SSH1, SSR1, SSR4, STAU1, STAU2, STK40, STRN3, SUCLG2,
SUMO2, SUPT3H, SUSD1, SYNGAP1, SYNRG, TAC4, TAF3, TAGLN2, TAOK1, TBC1D5, TCF7L2, TELO2, TESK2, TET1, TFCP2, TGFB1, THADA, THOC2, TIAM2, TIMM23, TMEM117, TMEM41B, TMEM87A, TMOD1, TMOD3,
TNFAIP8, TNFRSF10A, TNIK, TNKS, TNPO3, TOP2A, TPR, TRA2A, TRAK1, TRAPPC8, TRIM24, TTBK2, TTC3, TTC7B, TTF2, TUT4, TXN2, UBA2, UBA6, UBAP2, UBAP2L, UBC, UBE2E1, UBE2J2, UBE2L3,
UBE2R2, UBL4A, UBN1, UBR3, UBR4, UBR5, UGDH, UIMC1, UNK, UPF3A, UQCRH, USP33, USP34, USP48, USP9X, UTP20, UXS1, VAPA, VCL, VCP, VPS35, VPS36, VPS53, VRK3, VTI1A,
WASHC4, WDR26, WDR33, WDR62, WWC2, XPC, XRN1, YWHAE, YY1, ZBTB35, ZC3H4, ZCCHC17, ZDHHC17, ZDHHC3, ZFAND3, ZFPM2, ZMYM4, ZNF280B, ZNF292, ZNF367, ZNF611, ZSCAN5A, ZYG11A
